SBI-0640756_HS-578T
Homo sapiens, Harmonizome dataset Tahoe Therapeutics Tahoe 100M Perturbation Atlas

SBI-0640756 perturbation in HS-578T cell line (Tahoe Therapeutics)

Set type: drug perturbation
Association: gene-drug perturbation associations by differential expression of gene following drug perturbation
Measurement: gene expression by RNA-seq

Increased expression (100):
- IGFBP3 (insulin like growth factor binding protein 3)
- TNFAIP3 (TNF alpha induced protein 3)
- HLA-A (major histocompatibility complex, class I, A)
- EGR1 (early growth response 1)
- PPP1R15A (protein phosphatase 1 regulatory subunit 15A)
- GOLGB1 (golgin B1)
- GBE1 (1,4-alpha-glucan branching enzyme 1)
- HSP90B1 (heat shock protein 90 beta family member 1)
- IFI6 (interferon alpha inducible protein 6)
- TNFAIP8 (TNF alpha induced protein 8)
- TIMP3 (TIMP metallopeptidase inhibitor 3)
- ASPH (aspartate beta-hydroxylase)
- HDAC9 (histone deacetylase 9)
- JARID2 (jumonji and AT-rich interaction domain containing 2)
- ENO2 (enolase 2)
- HIVEP2 (HIVEP zinc finger 2)
- TGFBI (transforming growth factor beta induced)
- LOC102724023 (glutamine amidotransferase class 1 domain containing 3B)
- AKAP9 (A-kinase anchoring protein 9)
- ST3GAL1 (ST3 beta-galactoside alpha-2,3-sialyltransferase 1)
- HLA-B (major histocompatibility complex, class I, B)
- MAGI2 (membrane associated guanylate kinase, WW and PDZ domain containing 2)
- NUCB2 (nucleobindin 2)
- RND3 (Rho family GTPase 3)
- PID1 (phosphotyrosine interaction domain containing 1)
- NFE2L1 (NFE2 like bZIP transcription factor 1)
- ATXN1 (ataxin 1)
- IFI16 (interferon gamma inducible protein 16)
- STC2 (stanniocalcin 2)
- IFITM3 (interferon induced transmembrane protein 3)
- PLPP3 (phospholipid phosphatase 3)
- TLN1 (talin 1)
- PRRC2C (proline rich coiled-coil 2C)
- NKAIN3 (sodium/potassium transporting ATPase interacting 3)
- BRD2 (bromodomain containing 2)
- SERPINE2 (serpin family E member 2)
- ABI3BP (ABI family member 3 binding protein)
- SETX (senataxin)
- NEDD4L (NEDD4 like E3 ubiquitin protein ligase)
- RBMS3 (RNA binding motif single stranded interacting protein 3)
- KCNMA1 (potassium calcium-activated channel subfamily M alpha 1)
- EGFR (epidermal growth factor receptor)
- LRRC49 (leucine rich repeat containing 49)
- ANGPTL4 (angiopoietin like 4)
- CDC42BPA (CDC42 binding protein kinase alpha)
- GYS1 (glycogen synthase 1)
- STAT1 (signal transducer and activator of transcription 1)
- NLRP1 (NLR family pyrin domain containing 1)
- RPL37A (ribosomal protein L37a)
- B2M (beta-2-microglobulin)
- AFF3 (ALF transcription elongation factor 3)
- GBP2 (guanylate binding protein 2)
- HIVEP3 (HIVEP zinc finger 3)
- HERPUD1 (homocysteine inducible ER protein with ubiquitin like domain 1)
- IFIH1 (interferon induced with helicase C domain 1)
- TOP1 (DNA topoisomerase I)
- WASL (WASP like actin nucleation promoting factor)
- ANKRD12 (ankyrin repeat domain 12)
- HSP90AA1 (heat shock protein 90 alpha family class A member 1)
- PARP14 (poly(ADP-ribose) polymerase family member 14)
- GPATCH8 (G-patch domain containing 8)
- PGM3 (phosphoglucomutase 3)
- ZSWIM6 (zinc finger SWIM-type containing 6)
- ISG15 (ISG15 ubiquitin like modifier)
- CREB5 (cAMP responsive element binding protein 5)
- PDLIM5 (PDZ and LIM domain 5)
- TMEM178B (transmembrane protein 178B)
- ABTB2 (ankyrin repeat and BTB domain containing 2)
- ATP2B4 (ATPase plasma membrane Ca2+ transporting 4)
- SLC39A11 (solute carrier family 39 member 11)
- FGFR1 (fibroblast growth factor receptor 1)
- ARID1A (AT-rich interaction domain 1A)
- PDE4D (phosphodiesterase 4D)
- ENO1 (enolase 1)
- COL7A1 (collagen type VII alpha 1 chain)
- LHFPL2 (LHFPL tetraspan subfamily member 2)
- FOXO1 (forkhead box O1)
- ZFPM2 (zinc finger protein, FOG family member 2)
- NEK10 (NIMA related kinase 10)
- PRELID2 (PRELI domain containing 2)
- ALMS1 (ALMS1 centrosome and basal body associated protein)
- TMF1 (TATA element modulatory factor 1)
- AP3D1 (adaptor related protein complex 3 subunit delta 1)
- RB1CC1 (RB1 inducible coiled-coil 1)
- ZNFX1 (zinc finger NFX1-type containing 1)
- NRIP1 (nuclear receptor interacting protein 1)
- RNF150 (ring finger protein 150)
- SQSTM1 (sequestosome 1)
- USP34 (ubiquitin specific peptidase 34)
- WARS1 (tryptophanyl-tRNA synthetase 1)
- SHISA5 (shisa family member 5)
- SP100 (SP100 nuclear body protein)
- ATP2B1 (ATPase plasma membrane Ca2+ transporting 1)
- OAF (out at first homolog)
- HIVEP1 (HIVEP zinc finger 1)
- IFI44L (interferon induced protein 44 like)
- IRF1 (interferon regulatory factor 1)
- C1R (complement C1r)
- KDM6B (lysine demethylase 6B)
- ANO10 (anoctamin 10)

Decreased expression (100):
FN1 GAPDH HSPA5 COL1A1 TRIO PABPC1 VIM MT2A COL1A2 COL6A3 ATP13A3 SPARC CXCL8 YWHAZ TM4SF1 TMSB10 PTK2 POSTN SPOCK1 IER3 ANXA2 RPL8 SPAG9 CANX ACTG1
PDE10A ERO1A AHNAK CD44 TPM4 RAB1A LOXL2 ZNF292 GNB1 CALU WASF2 MT1X LPP ZFAND3 UBC NAMPT HMGA2 CAVIN1 RPL35A S100A9 LOX TFG RPL23 PRRC1 RPS8
SLC5A3 QKI MRTFA CDH13 LGALS1 USP3 COL3A1 SQLE LDHA DSTN TMSB4X CSDE1 TFPI RPL11 UBR5 P4HA2 MARCHF6 MAP4 SMAD3 RHEB RPL28 ANKRD11 RAD21 RICTOR PRKDC
EEF2 ELL2 KHDRBS1 GNAI3 ALCAM RHOA TPM2 FMNL2 YWHAQ FXR1 GRB10 TUBA1B ICAM1 CTNNA1 RPL19 SBF2 RPL7 HILPDA NPEPPS PPP2R2A NPM1 SEPTIN7 ITGA5 LOC112694756 HYCC1
